# Mitoxantrone (dihydrochloride)_NCI-H460

Organism: Homo sapiens
Source: Harmonizome dataset Tahoe Therapeutics Tahoe 100M Perturbation Atlas
Set type: drug perturbation
Association: gene-drug perturbation associations by differential expression of gene following drug perturbation
Measurement: gene expression by RNA-seq

Mitoxantrone (dihydrochloride) perturbation in NCI-H460 cell line (Tahoe Therapeutics)

Increased expression (100):
PM20D1 CDH11 PDE10A KYNU DST EFNA5 TRIO COL8A1 PDLIM5 GDA ELL2 CRIM1 MYOF SPTBN1 DYNC1H1 FMNL2 SMOC1 NAMPT GRAMD1B SAMD4A NEK7 CXCL8 GBE1 EPB41L3 TGFBR1
SPOCK1 ERRFI1 LIMCH1 SMAD2 SRGAP1 EEF1A1 CTIF DOCK4 ABL2 ZSWIM6 CHD1 EPHA4 ESYT2 PDE7B AGTPBP1 HELZ DNER CNOT1 HSPA8 BTAF1 USP9X PSME4 TXNRD1 NBAS LAMA1
CDC73 PTEN LRPPRC NUP58 HERC4 COL4A6 COL4A5 LAMC1 NCKAP1 PTPRM PUM2 FLNB RNF145 FAM13A ZEB2 ZNF638 PLCB4 ATP13A3 SPAG9 MAN2A1 CARD16 ZC3H11A MGAT5 CACNA2D3 GPRC5A
MARCHF1 ATP2B1 FNDC3B INTS6 UBR5 PPFIBP1 TEAD1 BDNF WAC PDE4D HIVEP2 HUWE1 CLTC MBNL1 ECT2 ANTXR1 BCAR3 MALT1 TSC22D2 CUL3 CSNK1A1 EZR CREB3L2 PSD3 ARHGAP29

Decreased expression (100):
VIM, GAPDH, TPT1, TMSB10, PTMA, RPS6, RPLP1, CD55, RPL35A, RPL31, FN1, RPS8, RPL37A, RPS24, FTL, RPL26, RPS12, RPS19, CYP1B1, RPL12, RPS23, HLA-B, RPL9, RPL36A, RPL34,
RPL19, RPLP2, RPS29, RPS27A, RPS3, RPL23, B2M, RPL7A, RPS13, S100A6, RPL37, RPS21, RPLP0, RPS25, RPL11, RPS14, HLA-A, CTSL, RPL38, EIF1, RPL36, ACTG1, RPS16, RPS27, RPS17,
ADAMTS6, WARS1, SOX4, NUCKS1, RACK1, TM4SF1, GNAS, S100A10, TFPI2, POTEF, PITPNC1, STC1, ENO1, RPL13A, RPS11, RPL32, RPL35, SERPINE2, ZC3HAV1, HSP90B1, RPS4X, TIMP1, RPS10, PGK1, MT2A,
SEMA3A, LMNA, RPL30, PRSS23, NAP1L1, HSP90AA1, TPM4, WSB1, RPS15, RPL8, RPL27A, RPL27, RPS5, RPS28, UQCRB, KPNB1, RPL28, SRGN, TPI1, IFIH1, INHBA, RPL5, VDAC1, IFIT3, ATP5F1E
